Organism: Homo sapiens
Source: Harmonizome dataset NIBR DRUG-seq U2OS MoA Box Gene Expression Profiles
Set type: drug perturbation
Association: gene-drug perturbation associations by differential expression of gene following drug perturbation
Measurement: gene expression by RNA-seq

Increased expression (3):
- RPS13 (ribosomal protein S13)
- RPL35 (ribosomal protein L35)
- ERVW-1 (endogenous retrovirus group W member 1, envelope)

Decreased expression (4):
GNAQ, EIF5AL1, SLC35F6, MYL6

Set: AA-99-HO76_0.01uM
Dose=0.01uM, (R)-6-(4-Chloro-3-cyclopropyl-1-methyl-1H-pyrazol-5-yl)-2-(3,5-dimethyl-1H-indazol-4-yl)-4-(4-methoxy-3,3-dimethylpiperidin-1-yl)-5,6,7,8-tetrahydropyrido[4,3-d]pyrimidine, C5a Receptor antagonist targeting C5AR1 (Novartis, 71244786)
Link: https://pubchem.ncbi.nlm.nih.gov/compound/71244786
